BRD-K02708799_GSK-1059615_MCF7_24_h_0.37_um
Homo sapiens, Harmonizome dataset LINCS L1000 CMAP Signatures of Differentially Expressed Genes for Small Molecules

Set type: small molecule perturbation
Association: gene-small molecule associations by differential expression of gene following small molecule perturbation
Measurement: gene expression by L1000 assay

Increased expression (142):
1060P11.3, ABAT, ABLIM1, ACKR3, AGR2, AKAP12, APPBP2, ASPN, ATP9A, BCAS3, BLNK, BNIP3L, BPTF, CAV1, CCNG2, CD200, CD47, CD55, CD59, CDH11, CDK5RAP3, CEACAM6, CEP68, CFB, CLSTN2,
COLEC12, CRISP3, CTSK, CUTA, CXCL13, CYFIP2, DAB2, DCN, DNAJC12, DPP4, DSG2, DSP, DUSP5, EGR1, ERBB2, FHL1, FOXN3, FOXO4, GMPR, GNB5, GOLGA8A, GPNMB, GSTM3, GSTZ1, H2AC6,
HERC6, HNMT, HSD17B11, IFI16, IFI27, IFI44L, IFIH1, IFIT1, IFIT3, IFITM1, IFITM2, IFITM3, IL1R1, IMPDH2, INHBA, ITGB5, KLF6, KRT19, KRT7, LTBP3, LUM, LY6E, MBNL2, MCUR1, MFAP5,
MPDZ, MT1E, MT1F, MT1G, MT1H, MT1HL1, MT1X, MT2A, MTUS1, MX1, MX2, MXI1, MYB, MYC, NRIP1, ORM1, OSR2, PAN2, PDCD4, PFKFB3, PGGHG, PI3, PIP, PITPNC1, PLAU,
PPIC, PTGIS, PYGL, QDPR, RBPMS, RETREG1, RGS10, RIGI, RSAD2, SAT1, SCD, SCGB1D2, SCGB2A2, SCUBE2, SELENOP, SERPINB1, SERPING1, SFRP4, SH3BGRL, SLC1A1, SLC2A10, SLC39A6, SMAD3, SMARCC1, SMYD3,
SNHG32, SP110, SPOCK1, SRGN, ST6GALNAC2, STC2, TFAP2B, TFF1, THBS2, TIMP2, TRIM22, USP18, WNT5A, WSB1, YPEL5, ZFP36L2, ZFPM2

Decreased expression (153):
SLCO2A1, VGLL4, KRT10, TUBB4B, TAGLN, CA1, TCN1, ACTA2, ACSL1, NES, HOPX, KRT18, EPHX1, CSTA, BAG2, ENC1, VSIG4, PFN2, MTMR2, GABRE, SLC39A8, PRDX6, SLC25A14, HMGCS2, PTGDS,
MFAP4, RHEB, MDK, ALOX5AP, JAG1, SDHC, PSMD12, RHOBTB3, GPM6B, TPM4, AKR1C1, ITM2A, SPOCK2, LRRC17, EPHA3, SPINK5, SDC2, HSPB8, HBEGF, ID1, ENOPH1, SERPINA1, PKM, ANP32A, YWHAZ,
CD24, DKK1, PITX1, S100A2, RAB11FIP1, TGFA, G6PD, AKR1C3, DCK, SST, CGRRF1, LMNB1, PDAP1, TPPP3, NQO1, COXFA4L2, CDC25B, ADIRF, DOCK4, NAT1, LMO4, SNRPB, MAGEA6, S100A6, C6orf62,
COTL1, KLK6, RGCC, TMEM100, RPS6KA1, GPX2, S100A7, SELENOW, CX3CR1, TUBB2A, PDZK1, ME1, SLC7A11, RAB5IF, HSD17B10, TBX2, FTH1, ODC1, DLK1, HEY1, RCAN1, CFAP20, CD53, FOXF1, CDC20,
PROM1, NIBAN1, PCDH17, AURKA, PCDH9, GCLM, LTF, POP4, HPGD, STK17A, LGALS1, TCF21, JMJD6, CA2, S100A8, SHC1, ARL4C, TSPYL5, TPD52L1, ITGB1BP1, STAB1, TPSB2, MPO, UBE2S, AKR1B10,
MSMB, FCER1A, TPSAB1, RBP1, SCRG1, CD1E, CA12, FABP7, MYH11, TMEM47, RGS5, GPX3, SFRP1, CALML4, ETV5, MYBPC1, EIF5, LY86, RAB5C, HDDC2, FABP5, CSRP2, CXCL5, AKR1C2, MAGEA3,
PTN, TAGLN2, GALE
